Gene set: GSE179974 3 V 1 CARBOPLATIN MOUSE
Species: Mus musculus
Database: Enrichr library RummaGEO DrugPerturbations 2025
Study: GSE179974
Set type: genes differentially expressed after treatment with a drug or compound
Resource: https://rummageo.com/

Up-regulated or higher (1546):
2510039O18Rik, 4833439L19Rik, Aacs, Abcc1, Abcc5, Abce1, Abcf2, Abhd17c, Abt1, Abtb2, Acbd3, Aco1, Acod1, Acot9, Acp2, Acp5, Acsl1, Acsl4, Acta2, Actb, Actg1, Actn1, Actr10, Actr1a, Actr3,
Acvr1, Acvr1b, Acvrl1, Acy1, Adam32, Adam8, Adamts7, Adgb, Adgrf1, Adh5, Adm, Adora2a, Adora2b, Adprh, Adrm1, Afg2b, Afg3l2, Afp, Agfg1, Agl, Agpat4, Agpat5, Agtrap, Ahctf1, Aifm2,
Ak2, Ak4, Ak6, Akirin1, Alas1, Aldh1l2, Aldoa, Aldoc, Alg11, Alkbh1, Alkbh5, Ampd3, Anapc4, Ankrd17, Ankrd37, Ankrd50, Ankrd52, Ankrd66, Ano6, Antxr1, Aoah, Ap3m1, Ap3s1, Ap5b1, Apba3,
Aph1a, App, Appbp2, Aptx, Aqp9, Arap1, Arf1, Arg2, Arhgap30, Arhgdib, Arih2, Arl5c, Arl8a, Armcx1, Arrdc4, Arv1, Asb6, Ass1, Atf1, Atg16l1, Atg4d, Atg9a, Atosb, Atp1a1, Atp1b3,
Atp2a2, Atp5f1b, Atp5mc3, Atp5mj, Atp5mk, Atp6ap1, Atp6v0a2, Atp6v0c, Atp6v0e, Atp6v1e1, Atxn2, Atxn7l3, B4galt5, Bad, Bag5, Bahd1, Bak1, Basp1, Baz1a, Bcap31, Bcar1, Bcl10, Bcl2l2, Bclaf3, Bdp1,
Best1, Bfar, Bhlhe40, Birc2, Blcap, Bloc1s4, Blzf1, Bmi1, Bnip2, Bnip3, Boc, Bola3, Bop1, Bpnt1, Brap, Brd2, Brpf1, Brpf3, Brwd1, Bsg, Bst1, Btbd1, Btbd10, Btg1, Bud31,
Bzw1, C1rl, C5ar1, Ca13, Cabyr, Calm1, Calu, Caml, Camsap1, Camta2, Capns2, Carmil1, Casc3, Casp8, Casz1, Cav1, Cavin4, Ccdc125, Ccdc137, Ccdc25, Ccdc71l, Ccdc86, Ccdc88b, Ccdc92, Ccl2,
Ccl5, Ccnl1, Ccnl2, Ccnt1, Ccnyl1, Ccr1, Cct2, Cct3, Cct6a, Cct8, Cd14, Cd164, Cd1d1, Cd200, Cd274, Cd302, Cd33, Cd38, Cd40, Cd44, Cd53, Cd80, Cd82, Cd86, Cdc42bpa,
Cdc42bpb, Cdc42ep2, Cdc42ep4, Cdc42se1, Cdh5, Cdk12, Cdk20, Cdk7, Cdk8, Cdv3, Cdyl2, Ceacam19, Cebpb, Cebpd, Celsr3, Cemip2, Cep104, Cers2, Cfap157, Cfb, Cflar, Cfp, Cggbp1, Ch25h, Chchd4,
Chd7, Chi3l1, Chic2, Chp1, Chpf, Chst11, Chtop, Ciapin1, Ciart, Cinp, Clcf1, Cldnd1, Clec4d, Clec4e, Clec5a, Clic4, Clmp, Cln5, Clptm1l, Clybl, Cmklr1, Cmtm3, Cnbp, Cnih4, Cnot7,
Coa7, Copa, Copb2, Copg1, Cops5, Coq10b, Cox5a, Cox7b, Cpne2, Crcp, Creb5, Crebbp, Cript, Cripto, Crk, Crtc2, Crtc3, Crybb1, Cs, Csde1, Csf2rb, Csnk1a1, Csnk2a2, Cstb, Ctsc,
Ctsh, Ctsl, Ctsz, Cul1, Cul3, Cwc25, Cxcl16, Cxcr5, Cyb5d1, Cybb, Cyfip1, Cyp20a1, Daam2, Dcaf12, Dcaf13, Dcbld2, Dclk1, Dclre1b, Dcn, Dctn4, Dcun1d3, Ddit4, Ddx18, Ddx21, Ddx54,
Degs1, Denr, Dera, Derl2, Dhx38, Dhx8, Diaph1, Dimt1, Dip2a, Dlat, Dlgap2, Dlst, Dmwd, Dmxl2, Dnaja1, Dnajb1, Dnajb2, Dnajc21, Dnajc25, Dnajc5, Dnmt3l, Dnttip2, Dock7, Dok2, Dph6,
Dpy19l3, Dst, Dtwd1, Dtx2, Dusp1, Dusp16, Dusp4, Dusp6, Dvl3, Dync1li1, Dync1li2, Dynll1, Dzip1l, E2f3, E2f4, Eaf1, Ebna1bp2, Eea1, Eed, Eef1e1, Egln1, Egln3, Egr1, Ehbp1l1, Ehd1,
Eif1ax, Eif1b, Eif2s1, Eif3a, Eif3j1, Eif4a1, Eif4e, Eif4e2, Eif4ebp1, Eif4g1, Eif4g2, Eif5a, Eif6, Ell2, Eloc, Elovl1, Emc6, Emc7, Emilin2, Entpd7, Entr1, Eomes, Eprs1, Erg28, Ergic2,
Erich2, Ero1a, Errfi1, Esd, Esrra, Etf1, Erf, Ets2, Etv1, Exosc3, Exosc4, Exosc9, Ext1, Ezr, F10, Fabp5, Fabp7, Faf2, Fam114a1, Fam162a, Fam20c, Fam222b, Fam241b, Fam53c, Fam8a1, Fancf,
Fas, Fastkd3, Fastkd5, Fbl, Fbrs, Fbxl14, Fbxl5, Fbxo22, Fbxo28, Fbxo33, Fbxo38, Fcf1, Fdft1, Fermt3, Fhod1, Ficd, Filip1l, Fkbp1a, Flrt2, Flrt3, Fmc1, Fmnl2, Fmnl3, Fos, Fosl1,
Fosl2, Foxp4, Fpr1, Fpr2, Fst, Fth1, Ftsj3, Fubp1, Fxr2, Fzd1, Fzr1, G3bp1, Galk1, Galnt6, Gapdh, Gas2, Gata2, Gatad2a, Gbe1, Gch1, Gclc, Gclm, Gcnt2, Gcsh, Gde1,
Gfpt1, Ggh, Ggnbp2, Ggta1, Ghitm, Gid4, Ginm1, Gipr, Gja1, Glipr2, Glis3, Glrx, Glyr1, Gmnn, Gmppb, Gnai3, Gnat3, Gnb1, Gnl1, Gnl2, Gnl3, Golt1b, Gorasp2, Gosr2, Gp6,
Gpat3, Gpat4, Gpc1, Gpd2, Gpr107, Gpr18, Gpr35, Gpr55, Gpr68, Gpr84, Grem1, Grhl1, Grhpr, Grwd1, Gsap, Gspt1, Gstt4, Gtf2e2, Gtf2h1, Gtf2h5, Gtf3c6, Gtpbp4, Gsr, Gxylt1, Gys1,
Gzf1, H2ac19, Hacd3, Hapstr1, Hars1, Has1, Hbs1l, Hcar2, Hccs, Hcfc2, Hck, Hcls1, Hdac1, Hdlbp, Heatr1, Helz2, Hexim1, Hgs, Hgsnat, Hif1a, Higd1a, Hilpda, Hip1r, Hivep2, Hk1,
Hk2, Hmga1, Hmgcr, Hmgcs1, Hmox1, Hnrnpa1, Hnrnpab, Hnrnpc, Hnrnpd, Hnrnpf, Hnrnpm, Homer1, Cpd, Hp, Hras, Hsd11b1, Hsd17b12, Hsp90aa1, Hsp90ab1, Hspa4, Hspa9, Hspd1, Hsph1, Huwe1, Hyal2,
Iba57, Icam1, Icmt, Id1, Id2, Ier3, Ifnar1, Ifnar2, Ifngr2, Ifrd1, Ift57, Igsf11, Igsf6, Ikbke, Ikbkg, Il18bp, Il1a, Il1b, Il1r1, Il1rl2, Il1rn, Il23r, Il2rg, Il36g, Il5ra,
Il6, Ilrun, Immt, Imp4, Impdh1, Ing5, Ino80, Insig1, Insyn2a, Ints14, Ipmk, Ippk, Irak2, Irak3, Irf5, Ist1, Isy1, Itga1, Itga5, Itgam, Itgb2, Itgb8, Itpkb, Itpripl2, Iws1,
Jag1, Jak2, Jdp2, Jmjd6, Jun, Junb, Kcmf1, Elk3, Kcnn3, Kctd10, Kctd12, Kctd5, Kctd9, Kdelr2, Kdm2a, Kdm3a, Kdm5b, Kdm6b, Khdc4, Kif1a, Kif1c, Klf16, Klf7, Klhl12, Klhl2, Klk9,
Kmt5a, Kpna1, Kpna4, Kpna6, Kpnb1, Kras, Kremen1, Kti12, Lamc1, Lamtor3, Lancl3, Larp1, Larp1b, Lasp1, Layn, Lcn2, Lcp2, Ldha, Ldlr, Leng1, Leo1, Lhx5, Lif, Limd1, Llph,
Lmo4, Lmtk2, Lox, Lpcat2, Lrp10, Lrp12, Lrp8, Lrpap1, Lrrc25, Lrrc41, Lrrc47, Lrrc49, Lrrc59, Lrrc8c, Lrrc8d, Lrrfip1, Lrrfip2, Lsg1, Lsm12, Lss, Ltbr, LTO1, Ltv1, Luc7l, Ly75,
Lyar, Lyn, Lzic, Lztfl1, M6pr, Maff, Mafg, Magohb, Mak16, Malt1, Manf, Map1b, Map2k1, Map2k7, Map3k6, Gck, Map4k4, Map7d1, Mapk1ip1l, Mapkapk5, Marcksl1, Marco, Mark2, Mat2a, Matcap1,
Mbd2, Mcemp1, Mcfd2, Mcl1, Mcmbp, Mcoln2, Mcub, Mdh2, Mdm2, Me2, Med10, Med21, Med23, Med6, Med7, Med8, Mefv, Metap1, Metrnl, Mex3c, Mfhas1, Mgarp, Mgat4a, Mical2, Micall1,
Micall2, Midn, Mief1, Mif, Mix23, Mkks, Mllt11, Mllt6, Mlxipl, Mmadhc, Mmp13, Mmp14, Mmp9, Mocs1, Mocs2, Morf4l2, Mphosph10, Mphosph6, Mreg, Mrgbp, Mrm3, Mrpl32, Mrpl39, Mrpl52, Mrpl53,
Mrps18b, Mrps22, Mrto4, Ms4a8a, Msantd3, Msantd7, Msl1, Msmo1, Msn, Msr1, Msrb1, Mta2, Mtch2, Mtf1, Mthfd1l, Mthfd2l, Mtmr7, Mtnr1b, Mtpn, Mtrr, Myadm, Mybbp1a, Myd88, Myh9, Myl4,
Myo1b, Myo1c, Myo3b, N4bp1, Naa15, Nab1, Nab2, Nadk, Nap1l4, Ncf4, Ncoa5, Ncoa6, Ndel1, Ndfip2, Ndufab1, Neurl1a, Nfat5, Nfatc4, Nfe2l1, Nfkb1, Nfkb2, Nfkbia, Nfkbie, Nfkbiz, Nfya,
Nherf1, Niban2, Nifk, Nip7, Nkrf, Nlrc4, Nlrp3, Nnat, Noazfp, Nob1, Nod2, Nol10, Nol12, Myc, Nol7, Nol9, Nolc1, Nop14, Nop2, Nop58, Nos2, Npepps, Nploc4, Nr1h3, Sf1,
Nrbp1, Nrdc, Nrg1, Nrg4, Nsfl1c, Nsun2, Nsun5, Nt5dc3, Nufip1, Nufip2, Nup54, Nupr1, Nus1, Nxf1, Oaf, Ocln, Odc1, Olah, Olr1, Id3, Orai1, Orai2, Orm1, Oscar, Osgin2,
Ostn, Otud3, P2rx4, P2ry2, P3h1, P4ha1, P4ha2, P4hb, Pabpc1, Pabpn1, Pafah1b1, Pafah1b3, Pak1ip1, Pamr1, Papss2, Parl, Parvb, Pcbp1, Pcdh7, Pcgf3, Pcid2, Pcnx1, Pdcd6, Pdcd6ip, Pde4b,
Pde5a, Pde8a, Pdhb, Pdk1, Pdlim7, Pdpn, Pdxdc1, Pdxp, Peak1, Peds1, Pf4, Pfdn4, Pfkfb3, Pfkl, Pfkp, Pfn1, Pgam1, Pgd, Pgk1, Pgm1, Pgm3, Pgs1, Phf23, Phlda1, Phospho1,
Phrf1, Phyh, Pi4k2b, Pid1, Piezo1, Pigq, Pik3cb, Pilra, Pim3, Pinx1, Pip5k1a, Pisd, Pitpna, Pitpnb, Pitpnc1, Piwil2, Pkm, Pknox1, Pla1a, Pla2g12a, Pla2g4a, Pla2g7, Plaa, Plagl2, Plaur,
Plbd1, Plec, Plek, Plekhg1, Plekhj1, Plekhm3, Plin2, Plk3, Plpp1, Plpp3, Plpp5, Pmepa1, Pmpca, Pno1, Pnrc1, Pofut2, Poldip3, Pole4, Polg, Polr1a, Polr1g, Polr2d, Polr3a, Polr3d, Ppan,
Ppig, Ppme1, Ppp1r12b, Ppp1r13b, Ppp1r13l, Ppp1r15a, Ppp1r15b, Ppp1r18, Ppp1r8, Ppp2ca, Ppp2cb, Ppp2r2a, Ppp2r2d, Ppp4r1, Ppp4r2, Pprc1, Ppt2, Prdm2, Prdm4, Prdx1, Prdx5, Prelid2, Prelid3b, Prkab1, Prkab2,
Prkar1a, Prkar2b, Prkrip1, Procr, Prokr1, Prpf4, Prr7, Prrc2c, Psen1, Psen2, Psma1, Psma2, Psma4, Psma5, Psma6, Psma7, Psmb11, Psmb3, Psmb4, Psmb5, Psmc1, Psmc2, Psmc3, Psmc4, Psmc5,
Psmc6, Psmd1, Psmd10, Psmd11, Psmd12, Psmd14, Psmd2, Psmd3, Psmd5, Psmd6, Psmd7, Psme3, Pstpip2, Ptger2, Ptges, Ptges3, Ptgir, Ptgs2, Ptpn11, Ptpn12, Ptpn2, Ptpn7, Ptpn9, Ptpre, Pttg1ip,
Ptx3, Pus1, Pwp2, Pmp22, Pygl, Qrich1, Qtrt1, R3hcc1l, Rab11a, Rab11fip1, Rab20, Rab22a, Rab32, Rab35, Rab3ip, Rab5if, Rab6a, Rab7, Rabgef1, Rabggtb, Rabif, Rad17, Rad23b, Rai14, Ralb,
Ralgds, Rap1b, Rapgef1, Rapgef2, Rars1, Rasa2, Rasgrp1, Rasip1, Rassf6, Rbm12, Rbm14, Rbm15b, Rbm22, Rbm34, Rbm8a, Rbms1, Rbpj, Rbpms, Rcl1, Rcn2, Rcor3, Rdh11, Rdh13, Rela, Relb,
Rer1, Rev1, Rfxap, Rgs11, Rhbdf2, Rhoa, Rhob, Ric1, Rilpl2, Riok3, Ripk2, Rlf, Rmc1, Rmp64, Rnd1, Rnd2, Rnd3, Rnf121, Rnf126, Rnf128, Rnf14, Rnf149, Rnf182, Rnf183, Rnf185,
Rnf186, Rnf19b, Rnf4, Rnf41, Rnf6, Robo2, Romo1, Rph3a, Rpl7l1, Rpn1, Rps27l, Rps6ka4, Rraga, Rras, Rrbp1, Rrn3, Rrp8, Rrp9, Rrs1, Rsl1d1, Rsl24d1, Runx3, Ruvbl1, Rwdd4a, Rxylt1,
Rybp, S100a11, S100a8, Saa4, Sack1g, Samd1, Samd4b, Sar1a, Sar1b, Sbds, Sbno1, Scaf8, Cd36, Scarf1, Sccpdh, Sco2, Sdad1, Sdc1, Sdc4, Sde2, Sdhaf1, Sec11a, Sec13, Sec16a, Sec22b,
Sec23b, Sec23ip, Sec24b, Sec24c, Sec61a1, Sec61a2, Sec61g, Sec63, Secisbp2, Sel1l3, Selenok, Sema3c, Sema4b, Sema7a, Senp5, Senp6, Septin8, Serac1, SERF1B, Serpinb2, Serpine1, Sertad1, Sertad2, Set, Setd1a,
Sf3b6, Sfpq, Sfr1, Sgk1, Sgms2, Sh2b2, Sh3bgrl2, Sh3tc1, Sipa1l1, Sirt6, Six5, Skil, Skp1, Slamf6, Slamf8, Slc11a1, Slc11a2, Slc12a4, Slc15a3, Slc16a1, Slc16a3, Slc19a2, Dda1, Slc20a1, Slc22a4, Slc25a25,
Slc25a30, Slc25a37, Slc25a5, Slc27a4, Slc2a1, Slc30a6, Slc30a9, Slc31a1, Slc31a2, Slc35a2, Slc35b1, Slc35d1, Slc39a13, Slc39a14, Slc39a4, Slc39a7, Slc3a2, Slc40a1, Slc41a2, Slc48a1, Slc49a3, Slc61a1, Slc7a11, Slc7a2, Slc7a8,
Slc9a4, Slpi, Sltm, Slx4ip, Slx9, Smad2, Smad6, Smad7, Smap1, Smarce1, Smg7, Smg8, Smim3, Smim41, Smim7, Smndc1, Smox, Smpdl3b, Smurf1, Snapc1, Snapc3, Snca, Snrnp35, Sntb2, Snu13,
Snx10, Snx12, Snx18, Snx6, Socs3, Sod2, Sowahc, Spaca6, Spire1, Spred2, Spred3, Spring1, Spry2, Spryd7, Spsb4, Sptan1, Sptlc2, Sqle, Sqor, Sqstm1, Sra1, Src, Srebf2, Srf, Srfbp1,
Srgn, Srp19, Srp72, Srpra, Srsf6, Srxn1, Ssr1, St3gal1, St3gal5, Stam2, Stard5, Stau1, Stc2, Stim2, Stip1, Stk17b, Stk40, Strap, Strip1, Strn4, Stt3a, Stx11, Stx12, Suco, Sun1,
Supt6, Surf4, Susd2, Syk, Syn1, Syncrip, Synj2, Szrd1, Tada2b, Taf12, Tank, Tapt1, Tardbp, Tarm1, Tatdn2, Tbc1d9, Tbk1, Tbrg4, Tbx10, Me1, Tcf25, Tcp1, Tdg, Tes, Tex10,
Tfe3, Tfg, Tgif1, Tgm2, Thbs1, Them4, Thg1l, Tigar, Timm10, Timm17a, Timm8b, Tinagl1, Tiparp, Tiprl, Tjp1, Tjp2, Tlnrd1, Tlr2, Tm9sf4, Tma16, Tmbim4, Tmed2, Tmeff1, Tmem11, Tmem119,
Tmem120b, Tmem127, Tmem128, Tmem131, Tmem132a, Tmem151a, Tmem161b, Tmem165, Tmem170b, Tmem171, Tmem184b, Tmem185b, Tmem248, Tmem39b, Tmem42, Tmem63a, Tmem63b, Tnf, Tnfaip2, Tnfaip3, Tnfaip8, Tnfrsf1b, Tnfrsf8, Tnfsf4, Tnfsf9,
Tnip1, Tnip3, Tnpo2, Tob1, Tob2, Tollip, Tomm5, Tor1a, Tor1b, TP53BP2, TP53TG5, Tpbg, Tpi1, Tpm3, Tpm4, Tpst2, Tra2b, Traf1, Traf2, Traf3, Traf3ip2, Trappc4, Trappc5, Trem1, Trib1,
Trim13, Trim72, Trim8, Trip4, Trmt5, Trmt6, Trmt61a, Trp53rkb, Trub2, Tsc22d4, Tspan3, Tspo, Tsr1, Ttc1, Ttc13, Ttc19, Ttc39b, Ttc39c, Ttl, Ttpal, Tug1, Tulp4, Twf1, Twist1, Txn1,
Txndc9, Txnl1, Txnl4b, Txnrd1, U2af1, Uap1, Uba1, Ubash3b, Ube2a, Ube2f, Ube2i, Ube2j1, Ube2j2, Ube2k, Ube2n, Ube2o, Ube2z, Ubfd1, Ubp1, Ubqln1, Ubtd2, Ubtf, Ubxn4, Ubxn8, Ufd1,
Ufm1, Ugcg, Ugdh, Ugp2, Unc119b, Upk3b, Urb2, Usb1, Uso1, Usp16, Usp27x, Usp36, Usp42, Usp47, Usp6nl, Usp7, Uspl1, Ust, Utp18, Utp23, Utp4, Utp6, Vamp4, Vamp5, Vapa,
Vasp, Vcam1, Vcan, Vcp, Vcpkmt, Vdac1, Vdac3, Vegfc, Vhl, Vipr2, Vkorc1l1, Vma12, Vma22, Vmp1, Vopp1, Vps4a, Vps4b, Vsx2, Wdfy1, Wdr1, Wdr45b, Wdr74, Wdr75, Wipf2, Wiz,
Wsb2, Wtap, Xkr8, Xpnpep1, Xylt2, Ybx3, Yipf5, Ykt6, Yrdc, Ywhab, Ywhae, Ywhag, Ywhaz, Zbtb18, Zbtb21, Zbtb35, Zbtb7a, Zbtb7b, Zbtb9, Zc3h12a, Zc3h15, Zc3h18, Zcchc10, Zcchc4, Zcrb1,
Zdhhc18, Zdhhc21, Zdhhc5, Zdhhc6, Zfand3, Zfp142, Zfp143, Zfp263, Zfp451, Zfp503, Zfp592, Zmynd15, ZNF384, ZNF558, ZNG1A, Zrsr2, Zswim4, Zwint

Down-regulated or lower (699):
Nfix, Itgb3, Gmpr, Trmt2b, Fbxo8, Atf7ip2, Tmem252, St3gal2, Cdk15, Prps2, Csrp1, Fam117a, Abcg2, Syne1, Tmem271rt, Stk26, Rftn1, Zfand4, Tbc1d22a, Fto, Dbp, Cnnm3, Kif23, Lsp1, Asb13,
Gle1, Ankrd34b, Cbfa2t3, Cradd, Trim68, Tmcc3, Triqk, Nedd4l, Lpl, Prkra, 2900026A02Rik, Snd1, Stk38, Ccdc69, Anapc15, Phkb, Itgb3bp, Cables1, Cep85, Slc2a3, Rps4x, Hebp2, Ptger3, Trim37, Arhgap26,
Wnt5a, Ldlrad3, Mamdc2, Cbx3, Pip4k2a, Ttll10, Stard9, Pcbp3, Dock2, Polr3gl, Eogt, Krt80, Il15, Eml6, Ift140, Kif5c, APOBEC3H, Steap3, Cbx6, Ccnb2, Arhgap15, Fancg, Map2, Diaph3, Gpnmb,
Nectin4, Ppp6r2, Numa1, Atad2, Asb10, Psd3, Gstk1, Sgo1, Large1, Manba, Kif20a, Tpbgl, Ttf2, Agbl5, Pparg, Bcs1l, Cks1b, Bcas3, Cep192, Ticrr, Parpbp, Rida, Cnbd2, Dpep2, Gstz1,
Calcoco1, Pcp4l1, Nt5dc2, Sfi1, Lrch4, Ing4, Sting1, Gtf2i, Lhpp, Tacc3, Nnt, Mettl13, Vwa8, Wwp1, Adam33, Birc5, Topbp1, Capn5, Gng7, Aldh9a1, Exoc4, Slc25a13, Gphn, Limd2, Ulbp1,
Haao, Cbx7, Jup, Ncapd2, Adrb1, Galnt10, Hhex, Kif9, Spag5, Cenpa, Aagab, Atp5if1, Cpe, Ppm1h, Cdk1, Sulf2, Primpol, Lyl1, Bphl, Dennd1a, Rere, Elmod3, Mapre2, Nostrin, Cdan1,
Ncapg, Smim24, Prc1, Tcp11l2, Cacna1a, Kif16b, Prim1, Tbc1d30, Pdxk, Ube2t, Pla2g15, Kif24, Neurl1b, Traf3ip3, Tnik, Pak1, Slc39a11, Sesn1, Ttc5, Rasgrp3, Asah2, Sord, Ascc1, Arsb, Gen1,
Engase, Ctsf, Itga6, Cit, Tspan9, Kif2c, Lrrc17, Trim14, Kif20b, Mpp1, Dusp22, Sorl1, Als2cl, Tmem25, Zkscan4, Ramp1, Cenpe, Ganc, Sardh, Cyp27a1, Rtkn2, Cdc20, Amigo1, Axl, Rad51c, Scfd2,
Pgcka1, Mfng, Bub1, Usf2, Olfml3, Rdm1, Tgfbr2, Dock1, Top2a, Ndc80, Rnf144b, Fhit, Mtmr14, Cd109, Scml2, Fgd2, Gna12, Eef2, Ehd4, Fars2, Pcnt, Ttc38, Cerk, Eif4g3, Pros1,
Phka1, Cenpo, Rchy1, Eif4ebp2, Elmo1, Tbc1d31, Rab3il1, Ppfia4, Msra, Tnfsf13, Kif11, Pdk2, Ephx1, Oxct1, Frmd4a, Atraid, Pygb, Nde1, Chodl, Dna2, Eya4, Usf1, Ank, Itgb5, Nrg2,
Rtn4rl1, Dcph1, Irag2, Tpcn1, Col4a5, Tbc1d8, Chek2, Tnnt3, Tpx2, Bub1b, Tdp1, Zdhhc14, Ppp1r9b, Wdr45, Nsl1, Trappc9, Mthfs, Tbxas1, Fbxw4, Nicn1, Atosa, Mcph1, St6gal1, Ang, Cdk19,
Ift172, Cdkn3, Plcl1, Pdgfc, Trem2, Mns1, Zfp422, Srbd1, Zhx3, Slc7a13, Ankmy2, Ctse, Zscan2, N4bp3, Fads1, Mbtps1, Coro2a, Nsf, Cdin1, Ift122, Ccdc18, Zfp41, St3gal3, Sec14l1, Cdk5rap2,
Slc36a2, Smg6, Palb2, Kif18a, Pld4, Syngr1, Tmem106a, Pdzd7, Arl6ip5, Sptbn1, Slc22a6, Tacc2, Cip2a, KIF4A, Mprip, Pkib, Eif3h, Fcrl2, Susd3, Knl1, Camkmt, Natd1, Dlgap5, Brca2, Gpr160,
Cenpp, Apbb1, Plk4, Scp2, Slc12a9, Mbd4, Lmo2, Tmem9, Vegfb, Apbb1ip, Cntln, Prnp, Bank1, Cpa3, Babam2, Per3, P2rx7, Rbm44, Hes7, Mms22l, Kmt5c, Zfp512, Abhd12, Plxnb2, Metap1d,
Rbl2, Dennd2d, Timp2, Zmym3, Rabgap1l, Abcg1, Srgap2, Ank2, H3c13, Hlcs, Bahcc1, Rgs2, Hyls1, KIAA0586, Prr11, Tns1, Esco2, Mad2l1, Nusap1, Fkbp9, Il17rc, Neil2, Prim2, Kif19a, Comt,
Cenpq, Shisa9, Pacs1, Cpap, Cxcr4, Dis3l2, Tfdp2, Prkcb, Eif3f, Pnpla7, H2az2, Dgkd, Ska3, Lrp5, Ect2, Smarca2, Poc1b, Man1c1, Septin6, Cd5l, Alg6, Hmgn1, Rbfa, Kif14, Pgm5,
Dguok, Pdcd4, Camk1, Adgrl1, Man2b1, Hmbox1, Mapk14, Mxd4, Kif15, Igbp1, Calhm6, Ero1b, Rnf166, Slc14a1, Ptpn22, Otulinl, Bora, Galnt12, Fam53b, Vmac, N4bp2l1, Mppe1, Hmmr, Arhgap45, Prox2,
Rubcnl, Tspan8, Atp6v0d2, Ckap2l, Gpr176, Cenpf, Exoc6b, Wdpcp, Tmpo, Wdr7, C2cd5, Syp, Cd34, Pola1, Nipal3, Ip6k1, Asph, Abcc2, Macrod1, Hpse, Rab40b, Xxylt1, Cul9, Mki67, Nqo2,
Lrguk, Chd6, KIAA1217, Maged2, Ccnb1, Ttyh3, Fggy, Lipa, Smyd3, Man2a2, Hmx2, Lrrc20, Chn2, Klhl23, Card11, Slc45a4, Slc38a9, Akr1b1, Cep57l1, Rbl1, Paqr8, Pask, Btbd9, Ezh2, Mlph,
Arhgap18, Nmnat3, Tfeb, Nono, Gin1, Gpr146, Vrk1, Katnip, Rab27a, Trim59, Cdca8, Slc24a5, Dym, Myo1e, Knstrn, Zfp414, Klhl6, Tep1, Tpk1, Gyg1, Igfbp4, Trerf1, Cd300a, Rnasel, Kxd1,
Nudt13, B3gnt8, Cilk1, Psip1, Ggact, SGO2, Mknk1, Cdc25b, Slc2a9, Arhgef40, Plxnc1, Borcs6, Rab38, Rhoj, Tbc1d19, Rab11fip5, Lztr1, Slc10a7, Acat1, Lpar5, Padi2, H3c1, Psrc1, Cep131, Cadm1,
Phka2, Mllt3, Zbed3, Lrrc39, Nme3, Rpl3, Rsrc1, Racgap1, Laptm5, Plscr4, Cux1, Nav1, Smagp, Fbln5, Ddah2, Slc37a1, Themis2, Gas6, Rasa3, Rnase4, Agap1, Rin3, Cep55, Cmbl, Pald1,
Rubcn, Anln, Stmn1, Enox2, Ttc7, Vkorc1, Pcyt1b, Grin2b, Arl11, Fyn, Mfsd11, Ncaph, Vrk2, Wbp1, Uaca, Tspan32, Nxpe4, Cep112, Ccr2, Ypel3, Aldh2, Inpp4a, H2az1, Gatm, Sgcb,
Atl1, Tmem71, Plk1, Ints6l, Arap3, Syne2, Crip1, P2ry14, Gpr137b, Dtd1, Nav2, Hscb, Tnfaip8l2, Iqsec2, Supt3, E2f8, Sec16b, Ube2e2, Decr1, Pepd, Sirt3, Slco2b1, Slc37a2, Aspm, Plaat3,
Krabd3, Sv2a, Itpr1, B3gnt3, Icosl, Kank2, Ccna2, Ly86, Il12rb2, Rttn, Fbxl16, Oxnad1, Ier5l, Crim1, Nek2, Ddb2, Aplf, Tsc22d1, Chchd3, Dnajc9, C2cd3, Cdhr3, Zfp704, Tef, Fancm,
Smc4, Plekhm1, Myo1f, Hexb, Zfhx3, Letm2, Frmd4b, Prune2, Pctp, Dcps, Smc2, Camk2b, Rad54l, Ak3, Mdh1, Ska2, Ccdc163, Asap1, Thsd1, Slc9a9, Arhgap17, Bnc2, Pdzk1ip1, Arid1b, Adi1,
Ptpro, Cutc, Pck2, Ssbp3, Arhgef39, Fut8, Ppp3ca, Stard8, Daglb, Stx16, Rgs10, Abcb1b, Nr1d2, Ccdc148, Scn3b, Rnf223, Nsmce4a, Letmd1, Rmdn1, Samd4, Mcam, Hexa, Depdc1b, Col4a6, Plekhh2,
Shcbp1, Pik3cd, Irf2bp1, Cdkal1, Cep128, Dync2li1, Kif22, Tmem94, Cnksr3, Bcl7a, Ptpn18, Uvrag, Nuf2, Nynrin, Ckap2, Bmpr1b, Ptpra, Msh2, Parp1, Kitl, Adcy7, Lfng, Entrep1
